# GSE82110,GSE82299 1 V 0 ACRIFLAVINE HUMAN

Organism: Homo sapiens
Source: Enrichr library RummaGEO DrugPerturbations 2025
Set type: genes differentially expressed after treatment with a drug or compound
Resource: https://rummageo.com/

Up-regulated or higher (973):
DHRS7B, GABARAPL2, IFIT3, C5orf47, PBX1, BLCAP, GEMIN6, NUAK1, ABCC1, KLF13, GNG7, GFM2, MYADM, TEPSIN, FCF1, STARD13, BCL6, FAM120AOS, GNG11, PRICKLE1, ACSM6, ERI1, SENP2, ARHGAP6, TMEM59L,
TSPAN3, XRCC1, UROD, RBM15B, CACFD1, GATA2, CSNK2B, CLDN2, CNN2, PPP1R12C, PLAC8, IL13RA1, ATP6V0B, ELL, PIP5K1A, ZDHHC11, NCF2, ZNF467, COQ7, H2AJ, PSMD5, SPTB, TRIM16, IFFO2, C12orf43,
TSPAN12, MED13L, KLF11, ZNF512B, VAMP3, UBE2E1, CD70, ZSCAN16, WBP4, SMAD3, ZSCAN10, ABCB11, TAF1C, TIMM8B, RAP2B, LGALS3, ESRP1, HECTD4, SLC25A25, ADO, C6orf89, LYPD1, PPP1R7, NDOR1, SERPINE1,
BCL2L1, TMOD4, FERRY3, UBE2V1, MOB2, BAALC, PTPRN2, ABCA13, HOXA7, VIT, FOXF2, GATA6, MYPN, MAOA, KCTD12, RNF39, CYTH3, CASKIN1, PITPNM1, ACBD7, THEM4, SHISAL1, UNC5CL, MAML3, DDX5,
MAP3K2, HIC2, INO80B, BCAR1, PHF8, GSTZ1, GZMM, LRIG3, FAABTP, FOXM1, SLC27A2, HCFC2, CADM4, PLSCR2, SWT1, NPIPA2, OAS3, IDH3B, RIN2, NTSR1, IFIT1, ENC1, ELP4, OVCA2, GTF2A2,
CLCN7, DNAJC30, WDR81, MIB2, NHS, MRPS33, LMAN2L, RWDD2B, SIK3, AZU1, CD2BP2, SEC31B, MTM1, C4BPB, GNAT1, SMAD7, MPDU1, PET100, LRWD1, PLS1, FA2H, NBR1, MSL3, SYNJ2, KCNJ2,
EHD1, MMP14, MTHFR, HOXC10, SINHCAF, DNAH10, GPR107, KCND3, PRR7, PRKACB, C1orf198, CDC23, CYBRD1, LONRF3, REST, GPRIN2, SPMIP9, CGRRF1, CLEC16A, ABCB6, NXT2, SACK1D, CAB39L, HASPIN, KDSR,
TUFT1, SLC34A3, MYL12B, FOXN3, DUSP4, ANKRD13A, LRRC61, GGA3, BICDL2, HEXIM2, RNF25, NIP7, CEP76, CNIH2, DAZAP2, MDC1, NCAPH2, CSTF3, CYB5R4, CFAP68, NFIX, ORAI1, ZFYVE28, GPR37, SLC22A23,
CPA4, EFNA1, ERCC3, ARHGAP23, TSEN54, AEN, DNHD1, MED21, SIPA1L2, IQCJ-SCHIP1, ROM1, MCOLN1, MFNG, AK3, BIRC5, CCDC85C, RNF115, TMEM74, SYTL2, PIGN, TSACC, FBXO42, RNF26, TERF2, PYDC1,
PROCA1, SMUG1, RNF167, MKRN3, PDCD6IP, PIGS, RECQL5, TMEM245, PPM1B, FAM167A, DNAAF10, PIAS1, PPP2R5B, RBM5, UBA3, CCDC92, IL24, MOCS3, SNRK, TZMP1, GPN2, ACAA1, PRCP, WDR48, ZFPM1,
SMURF1, PIK3C3, KATNAL2, EDN1, JARID2, GDPD5, EXT1, ZDHHC3, METTL25B, WWOX, ZNF532, PAQR6, HIVEP3, TRIP10, TMEM74B, LAMC2, ST3GAL1, ZNF217, DDX51, ZNF219, XPNPEP3, PDE1B, NECTIN3, MAP7D3, BRD8,
NMRK1, CD46, SEC14L1, NKD2, MYEF2, POC5, GTF3C4, FBXO8, ZMYM5, ABT1, TENT5B, TIGAR, RIPK4, NFYC, HELZ, CRK, CRB3, OVOL3, PKP2, KIAA0753, MTMR10, BTC, C10orf88, CDK19, ABHD5,
TNKS2, KLRG1, KIRREL1, NUP35, YAP1, SDHC, BTN2A2, PDGFC, CDCA3, FAM193A, PARD3B, RNASE3, RIPOR3, FBXO41, SMAD6, WRNIP1, TRIM8, SAMD8, IL1RAPL1, OTUD1, TOM1L2, ADGRL1, DDX47, C1orf52, HEBP1,
GABARAPL1, DDB2, DAPK1, GTF3C1, ZNF689, SLC38A1, ENDOV, SCIN, GUCY1A2, DMWD, FHDC1, F2R, PXDC1, TOMM34, PCNT, CA8, WWP2, FSTL1, SAMTOR, TMEM59, NDUFA9, POU3F2, BMP2K, PRAME, MYL12A,
C22orf15, PSEN2, EMC4, VRK1, DOK7, DHX34, RBM24, ATP6V1C1, NOM1, CSRNP1, SECTM1, CRTC2, OASL, TM7SF2, CLPTM1, KCTD6, TMEM131L, JAGN1, ELAPOR1, RBM42, SNAPC1, HSPA1L, OBSL1, ARID1A, MPV17,
EPHA2, TNS2, COL27A1, CRY1, MARCKS, ABRAXAS2, TINAGL1, DCAF6, RTKN2, CREBBP, ZNF385B, GRIPAP1, MAGEB2, ANKRD13B, H4C15, MRPS7, GLB1L, DNAH6, ZBED11, ARL6IP1, OR2M3, IRF3, MED30, ASXL1, TMCC2,
ANKRD13C, SAV1, IRAG1, OVOL1, POFUT2, SSH3, CHTF8, TRIP4, JPH3, SSBP2, LCMT2, DPF2, DPEP3, PHRF1, ABR, CDADC1, ANKRD10, C8orf34, ATF5, AURKAIP1, RGPD1, PALM, NEMP1, ATXN1L, IMMP1L,
TGIF1, MTUS1, HSCB, EPHB4, ARHGAP45, NEDD4L, CTNNAL1, BCAM, PEMT, RHBDF1, EXPH5, CASD1, BMP4, HS1BP3, TRIM15, ANKRD30B, SEMA3G, RPS27L, CD59, SYF2, LYRM1, GNAL, GPRC5A, NDRG1, ERC2,
TMEM140, KANSL1, MUCL3, DNAJB12, ZNF703, TMEM179B, NYAP2, NHLH2, RARRES2, ADM, ATXN1, ZNF75D, SUGP1, SPRED2, BBS10, HOXB7, ZP3, POC1A, ZNF324, ADRA1B, DEPTOR, MSRB2, TBCEL, UQCC1, BTN2A1,
CMAS, CTC1, YIPF4, HCFC1R1, KLHL32, MAGEA4, ST14, GSDMB, CDK17, SLC25A17, GARIN5A, RANGRF, ZBTB40, STAT3, MAGEA11, HSBP1, PMEPA1, PXYLP1, SLC9A7, CASKIN2, MKRN1, KAT2B, MTARC2, CKS1B, MYOCD,
APH1B, MIEF2, ZFX, SFT2D1, KRT86, GLYR1, SLC25A20, SLC39A1, GINM1, MRM3, PINK1, B3GNT8, DAXX, STX3, AFDN, PAAF1, TRUB2, DDX20, ADCY9, INIP, CITED2, INPPL1, FDX1, VPS25, RPUSD2,
JPT1, TLE5, UTP25, ASTL, LUZP1, SYT16, TCAP, HIPK4, RAB22A, MPLKIP, SPATS2L, MCCC1, BFAR, TNFRSF14, BORCS7, GNAI1, MTG2, RAD51B, RABGAP1, ZFTA, TMEM87A, RUNDC1, EPB41L5, KLHL24, ZNF862,
ZNF580, USP11, MICU1, SDAD1, KAT6B, RELL2, SMG5, PEX6, SLCO3A1, FBXO33, PLEKHA7, HINFP, ATF6B, MAPRE1, PSMB4, PHLPP1, ARHGAP17, STKLD1, NUDT6, NUP88, NEK8, DTX4, CEACAM19, GSTCD, PPP1R3F,
WDR1, RBPJ, REPS2, ADAMTS18, ZNF629, PPP1R15A, CHKA, ZBTB11, BAIAP3, TRMU, SERINC4, TAS1R1, STOM, PLCL2, ETF1, PARD3, TBC1D12, EVX1, TNFRSF21, VPS52, EFNB3, IGFBP4, CCBE1, TUBGCP6, BTBD16,
ZMAT2, ARID5B, ASIC3, RNF34, MAT2B, TNFSF9, ZSCAN22, NUDT19, EP300, ARFGAP2, ZNF653, TGFBR2, CYLD, ZBTB10, CHST3, GIT2, SRF, THBS1, C8orf58, BECN1, DNAH11, GLI3, LLPH, HTR6, CAMTA1,
UBALD1, SERTAD4, PRR22, SLC41A3, RTF1, KLHL4, MOSPD1, LINGO4, FRMD5, STAU2, AK9, SSTR1, DNAH1, SETBP1, OLR1, MED15, CHGA, ATG14, PDGFB, FAM3C, TTC9B, PARP3, STXBP6, PCDH10, C4orf46,
SPPL2A, CAVIN2, ZNF804A, RUNDC3A, EMC7, CHD8, KLF10, OLFML1, PGAP6, TBC1D4, CHD6, SETD6, GDF5, EBLN1, ZNF778, ARHGEF28, ARHGDIB, C17orf107, CCDC142, SLC2A13, FAM24B, SIPA1L1, PRKAB1, DOK3, ZNF367,
INCENP, PPP1R9B, RAD9B, ZNF488, CFH, LPCAT4, DAAM1, C14orf93, PTCH1, LUC7L, ACOT8, TIMM29, OLAH, MED27, OGA, TBKBP1, ZNF331, NLRC5, STK16, GSTP1, SYAP1, CDK11A, NR2F2, TEX12, TAB2,
TJP1, SCAMP4, MEST, AFTPH, LRRC1, NT5E, FOXL1, TCP11L1, VSIR, GLIS2, ELAVL1, AFG2B, ARHGEF17, KLC3, FGFR1OP2, ASB6, PPP1R14C, UCN2, NLK, PDE2A, CCDC43, OTUD5, GNB1L, OIP5, GORASP1,
IRF2, MRPL46, CDIPT, CD177, BDNF, THBS3, ERAP1, PRC1, HOXC13, TMEM131, GADD45B, CACNG6, CDC14A, ADGRE5, PRLR, CBL, COL20A1, CDCP1, GSC2, IER3, TAF11, PANK2, BTBD10, PCBP4, ENO3,
GABRB3, BTN1A1, CHODL, CEP164, RASL10A, CELF2, ZRANB1, RXFP1, EFCAB5, ATP6V0A4, RNF19B, CDCA8, MOSMO, NCKAP5L, MOB1A, PLEKHF1, TMCO1, KPNA6, NCKAP5, GTF2IRD2B, ATP13A4, YJEFN3, MAP3K1, CETN3, IP6K1,
INTS9, PER1, TSTD1, H1-2, WASF1, SLC38A9, PTPRQ, HCFC1, KCNK5, WNT6, AEBP2, ZBTB16, VIPR2, DAPK3, ENTREP1, UNK, CDC42SE1, TRNP1, EXOC7, CDKL3, AMIGO1, SMIM19, CDIP1, CAV1, METTL4,
TMTC2, ETNK2, ADAM8, SPAG6, CLSTN1, TUBA4A, SCRN1, DPEP2, BUB1, DZIP3, VPS72, DCAF7, KLHDC10, HECTD3, AAMP, ANKRD1, LSG1, KDM5B, DYRK1A, AOPEP, KDM4B, LASP1, H2BC4, KIF17, RHBDL1,
CLCN4, CYTH2, ZNF594, TMEM62, CABLES1, AVIL, EMC1, CYB5D2, ZNF438, ADAMTS1, GOLIM4, MAML1, SPACDR, C1orf122, TRIM10, LMNTD2, TBC1D22B, ZG16B, SUSD1, SPAG1, UBQLNL, VAV3, CDK9, SRGAP2, FLRT2,
ZBTB17, DNAJC6, SAYSD1, GNAT2, MAFK, CLUL1, SOX13, SLC5A9, ATG2B, ANGPTL6, CILP2, APOBEC3G, RYBP, C21orf91, SPTLC3, RAP2A, PLPBP, C11orf24, GNS, TMEM31, NFRKB, MAP3K13, INTS12, CGGBP1, ANGPTL4,
TMEM52B, LRRFIP2, SERPINF2, OSTM1, RHBDF2, BMPER, STAMBPL1, LAMB1, SEPTIN4, GPATCH3, DLGAP5, IER5, PEA15, TMEM178B, TUG1, SAMD14, SYNGR1, C16orf96, ACVR1B, KIF22, TOMM40L, IFIT2, CASK, DMPK, TAF5,
TNK1, P3H2, OSGIN2, TSPAN32, ST6GALNAC6, JADE2, GKN1, CAVIN1, SPTLC1, PATJ, ANO2, MED11, PPM1G, ERAL1, PLEKHM2, CACTIN, DMAP1, NDST1, LXN, SNRNP27, HGD, MTX1, ZBTB4, PEX19, MALT1,
H3C13, DNAI4, PLK2, ZNF316, ABCF1, SPRY1, EXTL3, VPS37B, RRM2B, CSNK1G1, SYNPO, SUV39H2, ZNF48, TPGS1, GRTP1, STX6, GLCCI1, SERPINB6, ZNF395, IGFALS, STX4, FBXO28, APPBP2, GPR35, DHX30,
LAMA4, NECAP2, PPP2R3C, PKNOX1, WDR26, ZMAT3, SON, PHF23, WDR62, PCLO, NECTIN2, PRPF31, SHROOM3, CHRNA10, HTR1D, LRP12, TUBA4B, SH3BP4, ESRP2, NYNRIN, MTHFSD, TSPAN14, ANKLE1

Down-regulated or lower (462):
TRIB3, SLC25A1, IL17RC, NPDC1, PLOD2, AKT1, GK, OSTC, PIGX, ZC3HAV1, NBEAL1, CMTM4, TRIM68, RAB26, TMEM230, RPS11, TUBGCP3, SPIN2B, TXNDC15, PGAP2, ALDH1L2, EEF1A1, CELSR3, HAGHL, IGFLR1,
XPNPEP1, INHBE, CFDP1, KCNH2, GARS1, MAGEA1, DSPP, SLC16A3, RCN3, XKR8, FGFBP1, TM4SF1, HYAL2, DTD1, PAFAH1B3, EEF1D, ATPAF2, HBE1, CHCHD6, SH3D19, MAPK12, RBM14-RBM4, NUBP2, GPRIN1, ARHGAP33,
ZHX3, SLC9A7, ECI1, MSN, DNMBP, ANAPC5, SDF2L1, PODXL2, NCOA3, P4HA3, ADISSP, HYOU1, H2AX, TUBGCP4, RPS2, PRSS8, POMGNT1, MUSK, ALKBH2, AGRN, DMBT1, LHX6, FAXDC2, ANO1, RAD54B,
OCEL1, DCAKD, GPSM1, SLC3A2, HNRNPF, PIGH, MAP3K6, SEMA4F, BAG1, C17orf58, CHLSN, ZNF496, MTMR4, ASNS, KRT12, UCP2, MROH1, AKR7A2, PITPNM3, PDZK1IP1, CARS1, NIBAN1, ANXA6, FBXL2, GAREM1,
PITPNM2, PACS2, TMEM161A, KIF21B, MLKL, ZNF485, SEC61A1, MAN1B1, NME4, ABCA2, PKN1, SEC16A, SCD, PHGDH, ENDOD1, MSMO1, CDK18, NME3, MLST8, HIKESHI, CETN2, MSLN, SACK1A, FDFT1, SEC23IP,
MADD, PYCR2, USP18, ATP2A3, PIAS3, OAZ1, OSBPL5, TMEM214, NIT2, GOLT1A, SLC1A5, ALDH4A1, PI4K2B, GPX8, SUMF2, CEP290, PSPH, TMEM216, PLEC, GTF3A, MFAP5, IFI35, TALDO1, FARP1, SIL1,
DENND11, GLS2, SIRT2, GOSR2, SRRM1, SNED1, HOOK2, METTL26, CD8B, HDLBP, SLC35B2, CAPN15, PYGL, NUTF2, STX16, TXNDC11, JMJD8, ASL, MOCOS, TOMM7, KRT17, NALCN, TOB2, TMED3, LRRC28,
MARS1, GFPT1, GNAI2, GLIS1, GTF2A1, TXNRD3, PDIA4, ARHGEF19, SPON2, HGSNAT, RPL9, DDIT4, IMPDH1, LLGL2, DNMT3B, SH3KBP1, ARRDC1, QDPR, PSAT1, ABHD14B, CYBC1, KLHL35, TMEM106C, LAMA5, AJM1,
SMOX, GALM, SLC1A3, SLC52A2, TACC2, SERP1, PTPRF, TSPAN10, SKIC8, BACE2, AP2A1, CIB1, RNASEH1, FLVCR2, ANXA8L1, APEX2, SLC25A12, SLC7A8, DKK3, EDEM2, DGAT2, MAN2B1, PLIN4, GNE, IFI16,
GPT, CLTCL1, RPL8, RAB40C, NT5DC2, NBPF15, SH2D2A, HPDL, PER2, MCM6, POGLUT3, IL20RB, FAM219B, PNPLA6, DNAJC12, RHOV, DGCR6L, RPL12, BZW2, SPOCK1, TMEM265, SP140L, DHCR7, PTRH1, MXRA8,
DNASE2, YARS1, HTRA1, PID1, PAPLN, RPS18, INSR, RIMS4, TMEM150A, ARHGEF16, RITA1, COPS7A, GPT2, RNF150, ENTPD7, ZBTB45, TCF19, LYSMD1, WNT10B, GLYCTK, WARS1, PI4KA, EDF1, LONP1, PLXND1,
SLC1A1, KDELR3, ADM2, SLC35G1, ICA1, CDKN1C, HSPA5, SLC7A5, METRN, SELENOM, MAP3K15, POLR1B, TFCP2L1, DUSP9, ABTB1, DHFR2, PIEZO1, CRYAB, EFCAB11, NAPRT, FKBP10, TATDN3, SLC19A1, CNTNAP3, NFYA,
CALM3, DHRS2, C17orf113, PCBD1, UBQLN2, RAD51D, GALNT12, ZNF599, REXO5, GRHPR, SKI, RAB6B, TSPAN4, APOOL, LAMA1, UBE2D4, VKORC1, KIF3C, EIF4EBP1, TMEM109, ARFRP1, TUBE1, CD81, CNIH1, MACROD1,
PCDHGA9, OGFOD3, ASRGL1, TMEM129, PCSK9, G6PC3, MB, SAMD10, XPOT, C1S, DYSF, SMPDL3B, ZNF275, RPL3, KRT16, TRIM13, TAX1BP3, TPCN2, BST2, STRADA, UBE2J1, PCSK7, NRG4, CALM1, PIKFYVE,
TYK2, PYCR3, HERPUD1, GNAO1, HOMER3, CLYBL, CLMB, NNT, MMP28, RBCK1, ARHGEF9, MYLK3, LOX, LGALS3BP, AKR1C1, PCNX2, OSBPL7, GTPBP2, RABGGTA, NUDT8, TXNDC5, ANTKMT, SLC16A4, CAND1, EEIG1,
SOCS3, GCNT1, SCMH1, TMEM268, TLCD5, INSIG1, NRM, SEC31A, EIF4B, GCG, AGO1, LOC102724560, RABL6, TBC1D16, CAMTA2, TFR2, TLDC2, RASIP1, MEGF8, DECR2, PIK3R2, BUD23, EML3, RRAGD, MARVELD1,
TKFC, C8orf82, EML5, PTK6, ACACB, GRAMD1B, PCNA, ZNF226, DYNC2I2, RPS6KA2, FANCG, CHAC1, PHKA1, FSTL5, FAM149B1, PLOD3, C1QTNF6, OAZ2, PDPK1, YIF1A, HMGA1, CUL7, FASN, PECR, DNPH1,
CDC45, ANAPC11, SHC1, SEL1L3, RTEL1, PCDHB16, WDR6, EPRS1, ATP1B3, C5AR2, WDR90, MBD4, RETSAT, ADSS1, PCNX3, HACL2, SYNGAP1, NUPR1, P4HB, CHST6, SLC33A2, MVK, CALR, CCDC177, APOBEC3C,
AP4B1, PFKL, ZBED8, MROH6, MNS1, DMBX1, PTGES2, CHD1L, PPIB, ALDH16A1, SREBF1, PCK2

Study: GSE82110, GSE82299
